BRD-A06929388_-666_HEPG2_6.0_h_10.0_um
Homo sapiens, Harmonizome dataset LINCS L1000 CMAP Signatures of Differentially Expressed Genes for Small Molecules

Set type: small molecule perturbation
Association: gene-small molecule associations by differential expression of gene following small molecule perturbation
Measurement: gene expression by L1000 assay

Increased expression (60):
- ABHD4 (abhydrolase domain containing 4, N-acyl phospholipase B)
- AKR1C1 (aldo-keto reductase family 1 member C1)
- AKR1C2 (aldo-keto reductase family 1 member C2)
- AMIGO2 (adhesion molecule with Ig like domain 2)
- ASNS (asparagine synthetase (glutamine-hydrolyzing))
- ATF3 (activating transcription factor 3)
- BAG3 (BAG cochaperone 3)
- BCL6 (BCL6 transcription repressor)
- CBS (cystathionine beta-synthase)
- CHIC2 (cysteine rich hydrophobic domain 2)
- CTSZ (cathepsin Z)
- DDIT3 (DNA damage inducible transcript 3)
- DDIT4 (DNA damage inducible transcript 4)
- DSP (desmoplakin)
- DST (dystonin)
- DUSP1 (dual specificity phosphatase 1)
- FOSL1 (FOS like 1, AP-1 transcription factor subunit)
- FOXO4 (forkhead box O4)
- FST (follistatin)
- G6PD (glucose-6-phosphate dehydrogenase)
- HMOX1 (heme oxygenase 1)
- HSP90AB1 (heat shock protein 90 alpha family class B member 1)
- HSPA1A (heat shock protein family A (Hsp70) member 1A)
- HSPA6 (heat shock protein family A (Hsp70) member 6)
- IFRD1 (interferon related developmental regulator 1)
- IGF1R (insulin like growth factor 1 receptor)
- INHBE (inhibin subunit beta E)
- KLF4 (KLF transcription factor 4)
- KRT14 (keratin 14)
- KRT17 (keratin 17)
- KRT5 (keratin 5)
- KRT6A (keratin 6A)
- KRT6B (keratin 6B)
- LIMCH1 (LIM and calponin homology domains 1)
- LRP10 (LDL receptor related protein 10)
- MAFF (MAF bZIP transcription factor F)
- ME1 (malic enzyme 1)
- PKP1 (plakophilin 1)
- PPP1R15A (protein phosphatase 1 regulatory subunit 15A)
- PTN (pleiotrophin)
- RAC2 (Rac family small GTPase 2)
- RND3 (Rho family GTPase 3)
- SERPINB5 (serpin family B member 5)
- SERPINE1 (serpin family E member 1)
- SERTAD2 (SERTA domain containing 2)
- SFN (stratifin)
- SLC3A2 (solute carrier family 3 member 2)
- SLC7A11 (solute carrier family 7 member 11)
- SMAD3 (SMAD family member 3)
- SPRR1A (small proline rich protein 1A)
- SPRR1B (small proline rich protein 1B)
- SPRR2B (small proline rich protein 2B)
- SPRR3 (small proline rich protein 3)
- TNIP1 (TNFAIP3 interacting protein 1)
- TP63 (tumor protein p63)
- TRIB1 (tribbles pseudokinase 1)
- TXNRD1 (thioredoxin reductase 1)
- UCHL1 (ubiquitin C-terminal hydrolase L1)
- USP6NL (USP6 N-terminal like)
- ZFP36 (ZFP36 zinc finger CCCH-type)

Decreased expression (39):
- 1060P11.3
- ADD3 (adducin 3)
- BASP1 (brain abundant membrane attached signal protein 1)
- BCLAF1 (BCL2 associated transcription factor 1)
- CALD1 (caldesmon 1)
- CALU (calumenin)
- CCNF (cyclin F)
- CFB (complement factor B)
- CLIC4 (CLIC family member 4)
- CTSH (cathepsin H)
- CXCL12 (C-X-C motif chemokine ligand 12)
- GATM (glycine amidinotransferase)
- GJA1 (gap junction protein alpha 1)
- HBB (hemoglobin subunit beta)
- ID1 (inhibitor of DNA binding 1)
- ITGA4 (integrin subunit alpha 4)
- KANK2 (KN motif and ankyrin repeat domains 2)
- LAMB1 (laminin subunit beta 1)
- MARCKS (myristoylated alanine rich protein kinase C substrate)
- MARCKSL1 (MARCKS like 1)
- MECOM (MDS1 and EVI1 complex locus)
- MEIS1 (Meis homeobox 1)
- MMP9 (matrix metallopeptidase 9)
- NPY (neuropeptide Y)
- NR2F2 (nuclear receptor subfamily 2 group F member 2)
- PCP4 (Purkinje cell protein 4)
- PTGER2 (prostaglandin E receptor 2)
- REEP1 (receptor accessory protein 1)
- S100A4 (S100 calcium binding protein A4)
- S100A6 (S100 calcium binding protein A6)
- SCARB2 (scavenger receptor class B member 2)
- SCG2 (secretogranin II)
- SDC2 (syndecan 2)
- SLC27A2 (solute carrier family 27 member 2)
- SLC44A4 (solute carrier family 44 member 4)
- SORL1 (sortilin related receptor 1)
- TFF1 (trefoil factor 1)
- TFPI2 (tissue factor pathway inhibitor 2)
- TIMM9 (translocase of inner mitochondrial membrane 9)
